# AC-12-PZ00_1uM

Organism: Homo sapiens
Source: Harmonizome dataset NIBR DRUG-seq U2OS MoA Box Gene Expression Profiles
Set type: drug perturbation
Association: gene-drug perturbation associations by differential expression of gene following drug perturbation
Measurement: gene expression by RNA-seq

Dose=1uM (Novartis)

Increased expression (3):
OAZ1 CNN3 HHATL
